Organism: Homo sapiens
Source: Harmonizome dataset LINCS L1000 CMAP Chemical Perturbation Consensus Signatures
Set type: small molecule perturbation
Association: gene-small molecule associations by differential expression of gene following small molecule perturbation
Measurement: gene expression by L1000 assay

Increased expression (252):
PDHX, DDIT3, BECN1, UBL3, ZC3H7A, CSNK1A1, BCKDHB, MAN2B1, CCDC6, NEIL1, GADD45B, SLC5A5, AGFG1, DEPP1, TMEM131L, DUSP22, COL11A1, PAN2, EML4, CDK2AP1, USP39, VAMP7, FIBP, SAP30, UBXN4,
PEX13, MPHOSPH10, ABCB7, COPZ2, TBC1D8, USP16, RAB13, DDX50, QSER1, LRBA, MTUS1, CBFB, PRELID3B, VPS54, IL13RA1, PHF3, SINHCAF, APIP, PMPCB, CD151, NAXD, ZNF710, GAL3ST4, TMEM45A, TBC1D1,
KCNQ1, BBS1, IFNGR2, U2SURP, TBC1D8B, TIAL1, PALLD, HPS5, PRSS12, PECR, EHF, IDE, CRLF2, PRKD3, RAI14, MYO6, SAV1, MMACHC, CD83, VRK2, BMPR1B, NKX6-1, ARHGEF28, ENO3, VPS26C,
NFKB1, SF3B2, FAM171A1, DBT, PRRG1, ORC2, PTPN12, PLA1A, GADD45G, MTIF2, CHCHD7, CRIM1, TMEM231, UTP3, DNAJC9, SMCO4, PGRMC1, USP34, DCAF6, RER1, PSME4, SGK2, COPS7B, ITGB2, ALCAM,
AP1AR, FAM174B, SORBS2, ZNRD2, FAF1, MARCKS, SMARCA5, ANKLE2, TM4SF1, SLC9D1, CCL4, COMP, NOAZFP, CYB561, TMOD3, SLC66A1, SLC29A2, MMP11, LZTS3, AKAP11, TPD52, MCFD2, CTBS, RGS4, GDF5,
DDX18, ESRRA, PFN2, RIMBP2, AGPAT3, EYA3, INSIG2, NAA15, RBFOX2, KRR1, SF3B4, LSS, METAP2, TBC1D4, CD2AP, PHF11, CCL14, SATB1, HSP90B2P, NDUFS1, SHTN1, GOLGA4, RSRC1, SH3TC1, CLCA2,
LRPPRC, LMAN1, FSTL1, BDH2, ZNF22, ARHGAP26, SSH3, CD9, RAB27A, UQCC1, ARHGAP29, EHBP1, ACSL3, ZNF638, AIMP1, KCNC3, CNN3, PLEKHA1, NNMT, RARRES1, FAM114A1, TUBA4B, COL6A3, DST, SLC35A3,
SERP1, ELK3, ANAPC1, GART, DR1, CNKSR1, GJA1, SPAG7, PPM1F, GMCL1, DHX57, SLC12A7, SEC24B, H6PD, ACVR2A, FKBP10, FGA, EFHD1, ZBTB1, NECAP2, HSD17B12, AMBRA1, USO1, ZDHHC13, GPX1,
KIDINS220, PPFIBP2, ZFAND1, TMED7, PTPRF, ANXA4, ZNF277, AP3S1, TRIP6, BMPR2, CP, PAPSS1, C11orf16, CCN2, TRIM13, ITGB5, HOXB5, UBR7, HMGB1, EIF4G1, LSM12, TIMM23, OCA2, FAM193B, NBR1,
POT1, UNC13B, CCL17, DAPK2, ATF6, GRSF1, S1PR1, STK25, HTRA2, PDE6D, ABCD3, BCL6, PRRX2, ABTB2, PRLR, HTRA1, RNF7, MED4, HDAC2, GRAMD1C, ARHGAP12, AKAP13, CDK8, SYNJ2, EXTL2,
GALNT7, SDR39U1

Decreased expression (409):
KCNA1, CCNJL, ZSCAN9, CBFA2T3, ADAM23, BEGAIN, CADPS, TNN, NOVA1, PPBPP2, CTAGE1, MS4A2, H2BC12, GS1-600G8.3, ANKRD34C, TACO1, OR11A1, KRTAP2-4, PPP1R11, EPS15L1, RAVER2, ZNF157, NRBP1, SLC26A3, ST3GAL4,
OR7E24, ZNF391, BEAN1, ZNF510, TAF1A, MATN2, OTOR, GRIA4, VPS50, MCF2L2, IFNW1, OGN, TAS2R1, IMPG1, NPVF, CHD2, WNT2B, MPPED2, OR2J3, MCF2, NOX3, ELMO2, SI, CNTN6, MTMR7,
ARHGEF3, OR2F2, PNMA1, FGF9, ZG16, HSPA12A, IFNA16, OR6A2, USP2, DGKI, ZNF695, PKD1L1-AS1, PAX4, TAS2R16, GPRC5D, CDC45, ITM2A, LPAR4, STRADA, TNFRSF13B, GNRHR, SPATA2, RNF187, RALYL, TUBB6,
EPHA7, ADRA2A, MYO7B, ATP1A2, PTHLH, CEACAM3, DEPDC5, PVT1, MAP2K7, SCN1A, TPSAB1, ITGA9, STXBP5L, MYO16, SEZ6L, ZNF222, TPMT, ZNF362, ZNF701, MYO3A, LSAMP, IFNA5, ZNF79, GPM6A, COL17A1,
TIMM17B, RRP15, BMP5, ZCCHC4, HDAC4, TIAM2, APOBR, ZNF223, ZNF432, FLRT1, PLSCR2, SEMA6D, ZNF287, TLK2, BRAP, NYX, BEND5, OR1A2, NPIPB3, HHLA2, NSUN7, CA4, MC3R, OCEL1, TRPC6,
NMBR, PPP1R12B, INSL5, GRIA3, NR5A1, H2BC13, PPARD, PIP5K1B, RASL11B, TPH1, PURG, GMEB1, FGF12, PI4K2A, CASP5, MYBPH, GCM1, GCM2, C6orf47, LEP, SH3GL2, SPO11, FCGR1A, CSHL1, BPESC1,
CALCB, BYSL, CDHR5, ADCY10, RUNX1T1, LGALS3BP, PDZD7, DSTYK, AMPD1, CDH9, MAML3, FAM30A, TTC9, CYSLTR1, DKK4, PLCXD1, IGSF9B, ZKSCAN7, XCR1, CRYGB, CCDC144A, ZMAT5, XPNPEP2, CHRDL1, B3GALT5,
TUBD1, ADGRV1, FMOD, TAF13, ORC6, BAIAP2L2, HGFAC, SLC2A4, CRB1, SNAP91, ZNF711, SLC24A2, IL4, GSTT1, MFAP4, COL4A4, TSHB, AUNIP, PLA2R1, ZNF264, ADGRL3, SHH, ANKRD36BP2, ELAVL2, ZKSCAN8,
PRND, EPPIN, MC5R, FAM135A, ASTE1, TNMD, HLA-G, TACR1, SBSPON, XIAP, MIR9-1HG, RHOA, HRH4, TUBGCP4, DEFB4A, GYPE, NRIP2, KLHL18, GALNS, TEX12, ZNF329, TSKS, VPS35, P2RX1, MUC2,
RGS7, RFPL1, BRS3, HTR4, IL9, BSN, ABHD14A, TREML2, SLC67A2, AIPL1, CENPQ, MORC1, ZNF749, TNP2, GYPA, NRXN1, ZNF35, GTPBP10, GAN, NIPSNAP3B, ZNF609, CNNM4, ADAMTS7, TBX4, OR1E1,
LINC01587, SPINT3, B3GALT1, HOMER2, CPA3, DPPA4, CYLC2, NFE2, TXNL4B, ZNF770, RAB40A, SNX29P2, BCAS1, CST3, VENTXP1, AP4E1, ZKSCAN4, TAC1, HERC4, EN2, OLFML1, PHACTR4, POU1F1, FAABTP, TRAIP,
BCAN, HESX1, GCK, ZNF154, EXOC6B, PCDHA6, ZNF611, TDRKH, KLHL28, SAA3P, NTRK1, POPDC2, GID4, MS4A12, SCN11A, TRIM36, EXOSC1, PQBP1, LHCGR, DBF4B, SOX17, TXNIP, LINC00474, ZNF271P, ZNF835,
GPX5, SIGLEC6, LIM2, LCOR, CDH4, DSCR4, HOXD1, EMID1, ZNF549, KLHDC8A, IFNA2, TENT5C, CSRNP3, MCL1, ITPKA, TRPC5, EIF5A2, NDUFA9, SCGB1D1, AKAP10, NUP210, MC2R, FCRL2, RNF17, SNRK,
BAK1, KLF4, KIAA1614, IFNA1, OPN1SW, LAMP5, SLC5A12, TARS2, SMARCA2, GJA4, FAM13C, TMUB2, CHST5, FGF3, GUCY2F, DIP2A, UPP1, CELF3, GPATCH2L, ZNF81, ADAM29, RAE1, PITPNM3, ARID4B, MMP28,
CHMP1A, RAB9BP1, EPHB1, ZNF174, ZNF419, MAGOHB, MDC1, AFF2, EPN2, KIAA1549L, FBXW4P1, PDZRN4, PEX5L, GAD1, CADM3-AS1, C2orf42, SLC25A6, CTSA, ZEB2, CSNK1G1, SLC6A14, LAMC3, OR2W1, NRDE2, MGAT4C,
NEUROD1, MRPL52, SRSF5, LAMC2, LRIG2, GP5, NFRKB, OR7A17, SEC61G, GRM7, PTN, TRPM3, MTMR10, NT5M, CCDC177, DPT, PAPOLB, TPI1, SYCE1L, IRF9, RFPL1S, AGBL3, TES, MAML1, FBXO4,
ZNF135, EFNB1, GFM1, UBQLN4, DIO3, FOXE1, HOXC5, CAMTA2, DCX

Gene set: BRD-K87167435
